Gene set: MYLIP
Species: Homo sapiens
Database: Harmonizome dataset CM4AI KOLF21J CRISPRi Gene Perturbation Atlas
Description: myosin regulatory light chain interacting protein. The ERM protein family members ezrin, radixin, and moesin are cytoskeletal effector proteins linking actin to membrane-bound proteins at the cell surface. Myosin regulatory light chain interacting protein (MYLIP) is a novel ERM-like protein that interacts with myosin regulatory light chain and inhibits neurite outgrowth. [provided by RefSeq, Jul 2008] (NCBI Entrez Gene Database, 29116)
Set type: gene perturbation
Association: gene-gene perturbation associations by differential expression of gene A following perturbation of gene B
Measurement: gene expression by RNA-seq

Increased expression (220):
AKNAD1, PTPRH, ACTA1, IL5, ARHGDIB, DDR2, CRYBA1, ASB4, HTR4, SAMD11, DEPP1, ADAMTSL5, FOLR1, SUN3, TECRL, EOMES, UBA7, LRRC24, MEIS1, ADGRE1, MYBPHL, SDR9C7, TRH, GPR52, SLC5A1,
NAPSA, SLC22A10, LILRA6, LOX, ZACN, SOX1, SERPINA12, SLC46A3, RSPO1, SHCBP1L, MYOM2, TRPV6, MS4A14, LRRC10B, KCNE4, PNOC, NAA11, CEP295NL, OLIG3, SCGB3A1, TNNI2, PGBDF, SIRPB1, UMOD, SLC25A41,
TMEM191B, OR2J3, PAX6, PRDM12, LRTM3, SEPTIN14, GBP3, ROPN1L, ZG16, IK, KRT80, TAF9B, IQCF1, IRAG2, CAVIN2, C1orf232, H2BW2, ODAPH, CFAP206, TMEM273, DIPK1C, MINAR2, STING1, SDCBP2, DOK7,
KL, APOBEC1, AWAT2, LRIT3, DMP1, LIPC, RGS9BP, FAM153A, TBX20, SLC9A4, SPDYC, LRRN4CL, UGT2A1, GDF7, LRRC72, FMR1NB, C6, C7orf57, EXOC3L4, CES1, HHLA2, LOC102723971, COL22A1, GCM2, CETP,
TRPM5, RASL11A, PPY, ANKRD2, RNF148, CDH17, EIF3CL, ADRA1B, SPNS3, BPIFC, OR14J1, NPAS4, GH1, CABP5, HGFAC, EMX2, HCAR1, IL12A, OR14K1, RPL5, NIPAL4, CFB, DBX2, TBC1D26, FAM209A,
PRR23A, NUTM2A, AMER2, TGM4, HMX3, PITX2, R3HDML, IBSP, MEIG1, CNGB1, SLC17A3, SGCE, GJC2, PMCH, TAS2R42, SPAG8, GOLGA8O, GYS2, ANKRD30A, NPC1L1, LPO, TTC16, GALNT5, TGM7, KIF12,
EFCC1, OR5B2, KCNA5, HPGDS, ZAR1L, TRPV3, MOGAT3, VDAC2, TFPT, PMF1, ENDOV, GPD2, FAAP20, BRMS1, YJU2B, DCUN1D5, RPS7, CTDSP2, RBMS3, PAICS, CFAP99, ANKZF1, DDIT4, BTNL8, FUNDC2,
RCN1, USO1, ACAA1, ABCF3, YIPF5, CNNM1, BEX3, UBL4A, IWS1, DDX17, OSTF1, ITPKA, AVPR1A, NRL, TRMT10C, PIN1, ARPC4, PCDHB5, MITF, SEMA3A, OTUB2, ATP5PD, UHRF2, ZSWIM6, SNX16,
DHRS12, MIOS, H2AC16, IPCEF1, TOMM20, TPM4, PPP2R5E, ZNF519, ZNF549, TRIM21, MPLKIP, NUCLEOLIN, LDHB, ACY1, ALG2, UXT, TRA2B, FOXJ3, ZNF268, CUL4A

Decreased expression (119):
- VIPR2 (vasoactive intestinal peptide receptor 2)
- IMPG2 (interphotoreceptor matrix proteoglycan 2)
- HTR1E (5-hydroxytryptamine receptor 1E)
- PLCD4 (phospholipase C delta 4)
- UGT1A8 (UDP glucuronosyltransferase family 1 member A8)
- STPG4 (sperm-tail PG-rich repeat containing 4)
- HAS1 (hyaluronan synthase 1)
- AGA-DT (AGA divergent transcript)
- TEC (tec protein tyrosine kinase)
- NPIPB15 (nuclear pore complex interacting protein family member B15)
- CNTNAP2 (contactin associated protein 2)
- MYLIP (myosin regulatory light chain interacting protein)
- MRAP2 (melanocortin 2 receptor accessory protein 2)
- SCART1 (scavenger receptor family member expressed on T cells 1)
- BAIAP3 (BAI1 associated protein 3)
- FAM78A (family with sequence similarity 78 member A)
- BTBD8 (BTB domain containing 8)
- NHLH1 (nescient helix-loop-helix 1)
- LINGO1 (leucine rich repeat and Ig domain containing 1)
- PROC (protein C, inactivator of coagulation factors Va and VIIIa)
- CD68 (CD68 molecule)
- RPL3L (ribosomal protein L3 like)
- DLX4 (distal-less homeobox 4)
- ANKRD33 (ankyrin repeat domain 33)
- INHBB (inhibin subunit beta B)
- BRINP2 (BMP/retinoic acid inducible neural specific 2)
- TXLNB (taxilin beta)
- RFPL3 (ret finger protein like 3)
- CLCNKA (chloride voltage-gated channel Ka)
- SLC22A7 (solute carrier family 22 member 7)
- ALLC (allantoicase)
- OPRL1 (opioid related nociceptin receptor 1)
- DDX53 (DEAD-box helicase 53)
- TMEM100 (transmembrane protein 100)
- CFAP74 (cilia and flagella associated protein 74)
- CIMIP7 (ciliary microtubule inner protein 7)
- SLC11A1 (solute carrier family 11 member 1)
- TBXA2R (thromboxane A2 receptor)
- TEX19 (testis expressed 19)
- SPEF1 (sperm flagellar and cilia associated 1)
- TMPPE (transmembrane protein with metallophosphoesterase domain)
- HAO2 (hydroxyacid oxidase 2)
- ABCG8 (ATP binding cassette subfamily G member 8)
- NMBR (neuromedin B receptor)
- H4C14 (H4 clustered histone 14)
- KLHL41 (kelch like family member 41)
- KRT222 (keratin 222)
- BHLHA9 (basic helix-loop-helix family member a9)
- CCDC154 (coiled-coil domain containing 154)
- FNDC8 (fibronectin type III domain containing 8)
- HSD17B13 (hydroxysteroid 17-beta dehydrogenase 13)
- PLEKHG7 (pleckstrin homology and RhoGEF domain containing G7)
- MAPKAPK3 (MAPK activated protein kinase 3)
- CLEC4A (C-type lectin domain family 4 member A)
- GPR20 (G protein-coupled receptor 20)
- ALDH1L2 (aldehyde dehydrogenase 1 family member L2)
- XYLT1 (xylosyltransferase 1)
- CCDC196 (coiled-coil domain containing 196)
- RHBDF2 (rhomboid 5 homolog 2)
- ARID3A (AT-rich interaction domain 3A)
- TMEM140 (transmembrane protein 140)
- GOLGA6L10 (golgin A6 family like 10)
- BAHD1 (bromo adjacent homology domain containing 1)
- TONSL (tonsoku like, DNA repair protein)
- SMG7 (SMG7 nonsense mediated mRNA decay factor)
- JAK1 (Janus kinase 1)
- FSAF1 (40S small subunit processome assembly factor 1)
- SLC16A12 (solute carrier family 16 member 12)
- CD248 (CD248 molecule)
- SLC39A4 (solute carrier family 39 member 4)
- EPHA10 (EPH receptor A10)
- PLN (phospholamban)
- TRIM46 (tripartite motif containing 46)
- LRRC37A2 (leucine rich repeat containing 37 member A2)
- INCENP (inner centromere protein)
- CRYAB (crystallin alpha B)
- C1QTNF4 (C1q and TNF related 4)
- F11R (F11 receptor)
- INTS12 (integrator complex subunit 12)
- GYS1 (glycogen synthase 1)
- USP34 (ubiquitin specific peptidase 34)
- ADCY9 (adenylate cyclase 9)
- CDH26 (cadherin 26)
- WNT4 (Wnt family member 4)
- TMC3 (transmembrane channel like 3)
- ACAD10 (acyl-CoA dehydrogenase family member 10)
- BGN (biglycan)
- PI4KB (phosphatidylinositol 4-kinase beta)
- WASF3 (WASP family member 3)
- SLC22A6 (solute carrier family 22 member 6)
- HLA-DMA (major histocompatibility complex, class II, DM alpha)
- MAP3K10 (mitogen-activated protein kinase kinase kinase 10)
- TMEM214 (transmembrane protein 214)
- NSMCE2 (NSE2 SUMO ligase component of SMC5/6 complex)
- QPCT (glutaminyl-peptide cyclotransferase)
- KY (kyphoscoliosis peptidase)
- ZNF878 (zinc finger protein 878)
- ZNF512B (zinc finger protein 512B)
- TIMMDC1 (translocase of inner mitochondrial membrane domain containing 1)
- TRHR (thyrotropin releasing hormone receptor)
- ZDHHC17 (zDHHC palmitoyltransferase 17)
- INO80D (INO80 complex subunit D)
- IL17RD (interleukin 17 receptor D)
- BAIAP2 (BAR/IMD domain containing adaptor protein 2)
- SPIN4 (spindlin family member 4)
- RAD51C (RAD51 paralog C)
- AGBL5 (AGBL carboxypeptidase 5)
- PTPN14 (protein tyrosine phosphatase non-receptor type 14)
- NUDT12 (nudix hydrolase 12)
- GNB1L (G protein subunit beta 1 like)
- YPEL3 (yippee like 3)
- MVB12A (multivesicular body subunit 12A)
- PLPP6 (phospholipid phosphatase 6)
- CALCOCO1 (calcium binding and coiled-coil domain 1)
- LRRC8D (leucine rich repeat containing 8 VRAC subunit D)
- GNB5 (G protein subunit beta 5)
- LITAF (lipopolysaccharide induced TNF factor)
- ANKRD13B (ankyrin repeat domain 13B)
- AMER1 (APC membrane recruitment protein 1)
